# CPC004 HA1E 6H-cyclosporine-10.0

Organism: Homo sapiens
Source: Enrichr library LINCS L1000 Chem Pert
Set type: genes differentially expressed after treatment with a drug or compound
Resource: https://clue.io/

Up-regulated or higher (74):
C2CD5 GRM4 NPY4R RNASEH2A CDHR1 ARHGAP28 SIKE1 RPL18 ASRGL1 PLXNA1 PPP1R14B ZNF839 MVB12B WASHC5 ZNHIT1 RFX1 RIMS2 DCAF11 C5 ZSCAN16 HSD17B11 SLC3A2 CD40 ZSCAN12 CTRB2
EPB41L1 ZYX TRIM13 ACSF2 POLR1HASP SMYD3 OGFRL1 PLSCR2 ADH5 UBE2C SLC30A10 SLC38A6 ECD HFE GARRE1 ZNRF4 BTBD2 ZNF84 SNCA MAIP1 ZNF93 PTK2B ZP2 MNAT1 GRID2
NQO2 PODXL GATA1 GFPT1 DNAH9 FRY SOX11 PLXNB1 TCP10L3 CCL25 ZZEF1 SLC27A3 SLC29A1 RFPL2 SPINK2 RBM15B RAMP2 GNL3L ZRSR2 WASHC3 SSTR3 PLSCR4 ZPBP LSM14A

Down-regulated or lower (16):
DR1, UFM1, FEV, TSPAN3, FAM13A, ATF7IP, GRN, CCL22, IGF1R, CACNA1I, PLEKHM1, BAX, ATP2B2, APOOL, CASC3, TAFAZZIN
